LJP006 MDAMB231 24H-AS-605240-3.33
Homo sapiens, Enrichr library LINCS L1000 Chem Pert

Set type: genes differentially expressed after treatment with a drug or compound
Resource: https://clue.io/

Up-regulated or higher (46):
- ACTA2 (actin alpha 2, smooth muscle)
- ADAM10 (ADAM metallopeptidase domain 10)
- AHNAK (AHNAK nucleoprotein)
- ALCAM (activated leukocyte cell adhesion molecule)
- ANGPT1 (angiopoietin 1)
- BEX3 (brain expressed X-linked 3)
- CBLB (Cbl proto-oncogene B)
- CD36 (CD36 molecule (CD36 blood group))
- CGA (glycoprotein hormones, alpha polypeptide)
- COL4A1 (collagen type IV alpha 1 chain)
- COL4A2 (collagen type IV alpha 2 chain)
- COL4A5 (collagen type IV alpha 5 chain)
- DLK1 (delta like non-canonical Notch ligand 1)
- EFEMP1 (EGF-like fibulin extracellular matrix protein 1)
- ELF4 (E74 like ETS transcription factor 4)
- EPAS1 (endothelial PAS domain protein 1)
- FHL1 (four and a half LIM domains 1)
- GATA6 (GATA binding protein 6)
- GOLGA8A (golgin A8 family member A)
- GPC1 (glypican 1)
- GPC3 (glypican 3)
- GPNMB (glycoprotein nmb)
- HBB (hemoglobin subunit beta)
- HIC2 (HIC ZBTB transcriptional repressor 2)
- ICAM1 (intercellular adhesion molecule 1)
- IGFBP3 (insulin like growth factor binding protein 3)
- JUNB (JunB proto-oncogene, AP-1 transcription factor subunit)
- KLF9 (KLF transcription factor 9)
- LOX (lysyl oxidase)
- MAGEA3 (MAGE family member A3)
- MAP7 (microtubule associated protein 7)
- MEIS2 (Meis homeobox 2)
- MFAP2 (microfibril associated protein 2)
- MYL9 (myosin light chain 9)
- NDRG1 (N-myc downstream regulated 1)
- NEDD9 (neural precursor cell expressed, developmentally down-regulated 9)
- NFKBIA (NFKB inhibitor alpha)
- OXTR (oxytocin receptor)
- PDLIM1 (PDZ and LIM domain 1)
- PRAME (PRAME nuclear receptor transcriptional regulator)
- SOX17 (SRY-box transcription factor 17)
- TAGLN (transgelin)
- TENT5A (terminal nucleotidyltransferase 5A)
- TGFBR3 (transforming growth factor beta receptor 3)
- TIMP3 (TIMP metallopeptidase inhibitor 3)
- VAV3 (vav guanine nucleotide exchange factor 3)

Down-regulated or lower (50):
PHLDA1, STX1A, GABRP, NFE2L3, MS4A3, APOBEC3G, ANO1, TMX4, SLC25A37, PLAUR, RRM2, RUBCNL, DUSP6, FOSL1, RNASE6, CCND1, KRT23, GPX1, IGHM, NT5E, IRS2, RASA1, AMPD3, ALOX5, MMP1,
ALOX5AP, PRNP, PRKAR2B, CENPU, SOX9, SPRY2, TNFSF10, DUSP4, SERPINE2, PDE4B, TSPAN8, LPAR6, TGFA, SORL1, NPTX2, SLC43A3, TLR4, CXCR4, SDC1, JCHAIN, EREG, ETV5, LRIG1, TUBA4A, SLC24A3
